AB-42-AI99_0.01uM
Homo sapiens, Harmonizome dataset NIBR DRUG-seq U2OS MoA Box Gene Expression Profiles

Dose=0.01uM, NS 1619, Large Conductance K(Ca) 1.1 (BK, maxi K+) Channel Activators targeting KCNMA1 (Novartis, 4552)

Link: https://pubchem.ncbi.nlm.nih.gov/compound/4552
Set type: drug perturbation
Association: gene-drug perturbation associations by differential expression of gene following drug perturbation
Measurement: gene expression by RNA-seq

Increased expression (2):
APRT, CSNK2B

Decreased expression (1):
- DDX42 (DEAD-box helicase 42)
